2-Cyanopyrimidine
Homo sapiens, Enrichr library LINCS L1000 Chem Pert Consensus Sigs

Set type: genes differentially expressed after treatment with a drug or compound
Resource: https://maayanlab.cloud/sigcom-lincs/#/Download

Up-regulated or higher (239):
GNAQ, TRIM2, FOXF1, HIRA, BAMBI, TSC22D1, GABPB1, TSPAN4, RIN3, SLC16A1, HSPA2, MERTK, KIF14, DLD, CTSC, KRT18, RFX5, MMP11, MYBL2, ANKMY2, EFHD1, PRTN3, SIAH2, CRABP1, OXTR,
EGFL6, PLCB4, AZIN1, VGLL4, CPB1, OXA1L, TNFAIP6, NR1H2, CLIC4, ACTB, IDH3A, SLC25A6, ARID5B, GANAB, PIGR, HEY1, FGFR1, CDKN2C, RAD23B, CDKN1B, TWIST1, HSPA1A, DNAJB9, MPO, TMEM176B,
CA2, ZYX, CST4, RXYLT1, QPCT, MYB, BSG, DCTN4, CD34, AOPEP, CHGB, KHDRBS3, GALNT6, VSIG4, TXNDC9, TRIM28, ERP44, BCAS3, OLFML2A, CADM1, FGB, PLIN2, ELANE, DMTF1, MTMR11,
DAZAP2, PON2, RNH1, NEBL, PPDPF, CNOT3, TCTN1, GGH, SPON2, EEF1A2, CCNB1IP1, SLC39A8, TGFBI, SHTN1, FCER1G, COL9A3, SEC61B, KRT8, PUF60, APLP2, PLK2, RNF130, FMO5, CSF3R, CSNK1A1,
SPRY1, ADAT1, EIF2S3, CX3CL1, SEMA4C, TCIM, RRAGA, REG1A, GINS4, C1QB, CEBPA, CD36, CD209, ALDH1A1, LSM5, IGF2BP2, TIMP1, GALC, BMP4, MAVS, TPBG, HILPDA, TUBA1A, UGP2, CDC25B,
APOC1, CCDC92, NEK3, PMP22, CD40, LYN, HMGB1, FZD6, REG3A, ARL4A, DUT, STXBP2, ZNF706, DNAJA3, COL4A6, LUM, KAT6B, SPRED2, PTCH1, AGL, ELF1, DEFB4A, PELI1, SLC27A3, FKBP1A,
GATA3, APOE, PRPF4, RAB32, ABHD4, MCOLN1, GNAI1, CCL18, DST, ANXA1, DSTN, PKM, STC2, MICU2, NFAT5, RRS1, SH3GL3, SLC1A4, NID1, CHAC1, AP2B1, S100A10, HERPUD1, DNAJC9, TRPA1,
DAPK1, KRCC1, REL, ODAM, COL4A5, SERPING1, PLAU, FGF13, DDX21, OGDH, IPO13, GNA15, TMX4, CEBPB, MBOAT7, CLEC11A, NMB, CREB5, PCNA, TCN1, MAPKAPK2, ZMYM2, MGRN1, HNRNPA1, LAPTM4B,
RNF167, PROM1, TFAP2C, DNAJC12, AREG, HSPA13, INHBB, FZD7, FKBP1B, CST1, PXMP2, TRIB3, SH3BGRL, SLC5A6, FZD1, ANXA3, SLC75A1, SATB1, GLUL, SMOX, ABL1, MAN2A1, COL6A2, IFI27, CENPB,
CTCF, SHB, PCSK1, PRKD3, CXCL10, NFIB, GULP1, ATP11B, SIRT3, SNX7, MS4A3, SPINK1, ADA2, PABPC4

Down-regulated or lower (244):
ABCF1, ABHD6, ACAA1, ACSF2, ADA, ADD3, ADGRE1, ADGRE5, AEBP1, AKAP12, AKAP8, AKR1C2, AKR1C3, ANK2, ANPEP, APMAP, APOA1, ARG2, ARHGAP22, ARHGAP6, ARHGEF3, ASCL1, B4GALT5, BBOX1, BCAT1,
C3, C7, CALB1, CAPRIN2, CAST, CCL19, CCL2, CCL20, CD48, CD52, CD59, CD79B, CD9, CFAP20, CHI3L1, CHL1, CHST15, CHST2, CLNS1A, COCH, COL6A3, COPS7A, CORO1A, CP, CRISP3,
CRTAM, CSGALNACT1, CSTB, CTSB, CX3CR1, CXCL2, CYB5A, CYBRD1, CYFIP2, DEPP1, DES, DHRS2, DNAJB6, DNM1L, DOCK10, DPYD, DSG2, DUSP14, EBP, EMP1, ENC1, ENG, EPHX2, EYA2, F2RL1,
F3, FAM171A1, FGFR3, FST, FYB1, GALNT3, GALNT7, GATA2, GDF15, GGT1, GIMAP6, GNG11, GPX1, GPX3, GSTM3, GZMA, GZMK, HCLS1, HIC2, HMGCR, HMOX1, HOOK2, HOPX, HS3ST1, HSD17B11,
HSPB7, HTRA1, ICAM2, ID4, IDH1, IFI44, IFI44L, IGLL1, IL1RN, IL7R, JAG2, JAM3, JPT2, KCND2, KLF10, KLHL21, KLK2, KLRC3, KRT15, KRT23, LAT2, LBH, LEF1, LEPR, LGALS2,
LPXN, LTB, LTF, MAGED1, MAP3K5, MAP9, MCAM, MCUB, MDK, MIS18A, MME, MMP7, MMP9, MPC2, MSMO1, MSRA, MT1M, MX2, MYL1, NAAA, NADK, NAV3, NDRG1, NDRG4, NEFH,
NEK7, NELL2, NKX3-1, NLGN4X, NPY, NQO1, NR2F1, NRN1, NRP1, NRXN2, NT5E, NUSAP1, NYNRIN, P2RX5, PAK1IP1, PAX5, PBX3, PCP4, PEBP1, PEG3, PER3, PHYH, PIK3C3, PIK3CA, PLAC8,
PLK1, PLLP, PPBP, PPFIA4, PRAME, PSMD10, PTGDS, PTPRM, PXDN, RAG1, RAI14, RCAN1, RCN1, RDH11, RER1, RPS4Y1, S100A2, S100A6, S100A8, S100P, SELE, SERPINA3, SERPINA5, SERPINE2, SFN,
SLC14A1, SLC1A1, SLC44A4, SLC4A4, SNCA, SORBS2, SPP1, SRC, SRPX, SSB, SSBP2, ST3GAL5, STAR, SULT1A2, SUSD4, TARP, TCAF1, TCL1A, TF, TFF3, TFPI2, TGFA, TGFBR2, TIMM22, TM4SF1,
TM7SF3, TNFRSF25, TOX3, TRIB2, TSPAN1, TSPAN8, TSPO, TUBA4A, VDAC1, VNN1, VPREB3, WSB2, XCL1, ZFP36, ZFPM2, ZMAT3, ZNF106, ZNF117, ZNF185
